Set: MYC
Species: Homo sapiens
Database: Harmonizome dataset CM4AI KOLF21J CRISPRi Gene Perturbation Atlas
Description: v-myc avian myelocytomatosis viral oncogene homolog. The protein encoded by this gene is a multifunctional, nuclear phosphoprotein that plays a role in cell cycle progression, apoptosis and cellular transformation. It functions as a transcription factor that regulates transcription of specific target genes. Mutations, overexpression, rearrangement and translocation of this gene have been associated with a variety of hematopoietic tumors, leukemias and lymphomas, including Burkitt lymphoma. There is evidence to show that alternative translation initiations from an upstream, in-frame non-AUG (CUG) and a downstream AUG start site result in the production of two isoforms with distinct N-termini. The synthesis of non-AUG initiated protein is suppressed in Burkitt's lymphomas, suggesting its importance in the normal function of this gene. [provided by RefSeq, Jul 2008] (NCBI Entrez Gene Database, 4609)
Set type: gene perturbation
Association: gene-gene perturbation associations by differential expression of gene A following perturbation of gene B
Measurement: gene expression by RNA-seq

Increased expression (282):
NRN1, SLC16A6, EPHX4, FAM156A, SULT1A3, CEP295NL, CIITA, TAL2, SLC39A5, RFPL3, NRROS, ARSI, SFTPD, GJB4, SKOR1, KLHL34, FER1L6, XPNPEP2, HLF, UPK3B, ABCC9, VTN, IL22RA1, BTLA, UNC13C,
NCF2, MYBPC3, LCN12, PARP10, AIPL1, PODNL1, TPPP, TNFSF9, RTP1, GAD2, SPAG6, XAGE3, ALDH8A1, WAS, SNAI2, G6PC2, GYS2, ACOT12, CRX, HEPACAM2, PHYHIPL, ATP8B4, CCDC38, LGI1, LRRIQ4,
S100A1, LRRC63, BFSP2, ATOH8, ATOH7, MMRN2, OR1R1, NSG2, H1-6, STYXL2, NCBP3, NFIX, CES4A, MT4, OTOA, ROPN1B, MYH3, KRT86, PKD2L1, VEGFD, CALHM5, CFAP144, WASL-DT, RPS21-DT, LOC122526780,
LOC124902436, TMEM272, UBE2L5, MEIOSIN, FNDC11, DUSP29, MPIG6B, ALKAL1, CYP2C8, TMPRSS6, DNASE2B, GOLGA6L10, IDO2, FAM43B, TUBA3D, PTPRQ, KLHL33, PCDHA5, ATP13A5, LBHD1, TAS2R31, FPR2, ZNF575, OVOL3, GC,
GCSAM, SLC22A8, PRDM6, CNTN1, MMD2, OOSP1, C9, GTSF1, SAA4, CDKN2A, PDE1B, P2RY2, CEBPE, RPA4, ALAS2, SMYD1, MAGEB17, FOSB, KIAA1210, DMTN, KLK7, DEFB119, DNAJC22, TECRL, MST1,
POTEI, KLK4, RNF222, PRPH, COX7B2, NACA2, CLDN34, TESPA1, EFCAB3, OR56A4, OR56A1, HHLA2, CXCR6, GRIN1, SMIM23, RFX7, CYP2A6, HPX, GLYATL3, ABTB1, LRRC46, CDH19, NOS2, ITPKA, IDI2,
PLCD4, FLRT3, C18orf63, EFCC1, ZPLD1, CHIA, NLRP6, GALNT5, SGMS2, MSMP, ANGPTL6, ANGPTL5, C5orf46, TSPAN16, HIGD2B, ASAH2, C16orf54, EPHA10, NRGN, GLB1L, CHIT1, MAP6, CTXN2, ATP6V0D2, ZC3H12D,
B4GALNT1, SIDT1, TMEM156, ADGRV1, KIF5B, RFX4, TSPAN33, RGPD6, CA1, SHBG, SLC4A9, SORT1, LPCAT3, ZNF891, FOXO1, GABRA5, RNGTT, SYNPO, OLFML3, USP13, KRTAP5-11, FGF2, GPSM1, SPINK2, SCT,
QSER1, FRAS1, SHFL, VPS13D, DNAAF2, CTPS2, GALNT17, DGCR2, MSI2, C2orf68, ABR, FBLIM1, ADCY7, RLIM, SRSF1, PRRC2A, CTNNAL1, SV2A, TSPAN9, ZNF148, DDX18, MLLT1, PIP4K2A, QPCTL, PDGFC,
TMEM132B, ST3GAL5, POR, ZNF592, SPRING1, GID8, C22orf39, NT5DC1, H2AJ, COPS7A, ATAD2B, PEX14, ATP11B, TTN, SUGP2, LOC102723564, GULP1, CNKSR3, DORIP1, COPB1, CEP89, EIF3G, FSBP, PDE4D, RNF144B,
XPR1, IGSF3, PIK3R3, ADNP2, HELLS, SMKR1, MYO1H, SPATA45, VEGFC, WDR49, KIFC3, NRDE2, ATRX, ST3GAL2, HACD1, FILIP1L, CGREF1, RACGAP1, AP4B1, LRIG1, ZNF561, FNIP2, HCN1, AKAP19, CECR2,
AKTIP, RBFOX1, BANP, CELSR3, UGP2, CGNL1, SLC22A5

Decreased expression (134):
- TMEM74B (transmembrane protein 74B)
- MMADHC (metabolism of cobalamin associated D)
- B3GALT4 (beta-1,3-galactosyltransferase 4)
- GFRA2 (GDNF family receptor alpha 2)
- ZNF280C (zinc finger protein 280C)
- CLYBL (citramalyl-CoA lyase)
- ATP12A (ATPase H+/K+ transporting non-gastric alpha2 subunit)
- RPL11 (ribosomal protein L11)
- PAFAH2 (platelet activating factor acetylhydrolase 2)
- SHMT2 (serine hydroxymethyltransferase 2)
- SARS1 (seryl-tRNA synthetase 1)
- TOMM22 (translocase of outer mitochondrial membrane 22)
- NABP1 (nucleic acid binding protein 1)
- ZNF22 (zinc finger protein 22)
- HYDIN (HYDIN axonemal central pair apparatus protein)
- SENP1 (SUMO specific peptidase 1)
- CTIF (cap binding complex dependent translation initiation factor)
- NDUFA8 (NADH:ubiquinone oxidoreductase subunit A8)
- DAP (death associated protein)
- SPINK14 (serine peptidase inhibitor Kazal type 14 (putative))
- CXCL14 (C-X-C motif chemokine ligand 14)
- PITRM1 (pitrilysin metallopeptidase 1)
- DCAF4L1 (DDB1 and CUL4 associated factor 4 like 1)
- HTR3E (5-hydroxytryptamine receptor 3E)
- APOA1 (apolipoprotein A1)
- H4C6 (H4 clustered histone 6)
- DNAJB7 (DnaJ heat shock protein family (Hsp40) member B7)
- SIM1 (SIM bHLH transcription factor 1)
- RPS6KA4 (ribosomal protein S6 kinase A4)
- TMEM79 (transmembrane protein 79)
- ACAP3 (ArfGAP with coiled-coil, ankyrin repeat and PH domains 3)
- MEP1B (meprin A subunit beta)
- TOR4A (torsin family 4 member A)
- HAO2 (hydroxyacid oxidase 2)
- LYST (lysosomal trafficking regulator)
- GPR20 (G protein-coupled receptor 20)
- FAM78A (family with sequence similarity 78 member A)
- DNAAF8 (dynein axonemal assembly factor 8)
- KIF20B (kinesin family member 20B)
- LGSN (lengsin, lens protein with glutamine synthetase domain)
- MEIS1 (Meis homeobox 1)
- TAPBPL (TAP binding protein like)
- NBPF8 (NBPF member 8)
- SERPINB3 (serpin family B member 3)
- IFIH1 (interferon induced with helicase C domain 1)
- EFCAB12 (EF-hand calcium binding domain 12)
- COL9A2 (collagen type IX alpha 2 chain)
- ERICH6B (glutamate rich 6B)
- NBPF20 (NBPF member 20)
- TRPC7 (transient receptor potential cation channel subfamily C member 7)
- PCDHGB7 (protocadherin gamma subfamily B, 7)
- RIDA (reactive intermediate imine deaminase A)
- HMG20A (high mobility group 20A)
- PROSER3 (proline and serine rich 3)
- NIPAL2 (NIPA like domain containing 2)
- FBXO11 (F-box protein 11)
- RPS19 (ribosomal protein S19)
- ENDOD1 (endonuclease domain containing 1)
- IQCE (IQ motif containing E)
- CDCA4 (cell division cycle associated 4)
- TMEM186 (transmembrane protein 186)
- ODC1 (ornithine decarboxylase 1)
- PNPLA4 (patatin like domain 4, phospholipase and triacylglycerol lipase)
- ATP6V0E2 (ATPase H+ transporting V0 subunit e2)
- GLRA2 (glycine receptor alpha 2)
- ATP5MC3 (ATP synthase membrane subunit c locus 3)
- TRAPPC5 (trafficking protein particle complex subunit 5)
- MYRF (myelin regulatory factor)
- CERS5 (ceramide synthase 5)
- DLEU7 (deleted in lymphocytic leukemia 7)
- LRRC39 (leucine rich repeat containing 39)
- TXN2 (thioredoxin 2)
- SPDYE10 (speedy/RINGO cell cycle regulator family member E10)
- FURIN (furin, paired basic amino acid cleaving enzyme)
- IGBP1 (immunoglobulin binding protein 1)
- SNRPA (small nuclear ribonucleoprotein polypeptide A)
- POMK (protein O-mannose kinase)
- CCT6A (chaperonin containing TCP1 subunit 6A)
- TRIM25 (tripartite motif containing 25)
- MSH4 (mutS homolog 4)
- BMI1 (BMI1 proto-oncogene, polycomb ring finger)
- RAB9B (RAB9B, member RAS oncogene family)
- VEGFB (vascular endothelial growth factor B)
- C1orf116 (chromosome 1 open reading frame 116)
- LRRC75A (leucine rich repeat containing 75A)
- ARHGEF12 (Rho guanine nucleotide exchange factor 12)
- SERBP1 (SERPINE1 mRNA binding protein 1)
- COL13A1 (collagen type XIII alpha 1 chain)
- ADRA2C (adrenoceptor alpha 2C)
- CRLF3 (cytokine receptor like factor 3)
- SOCS5 (suppressor of cytokine signaling 5)
- GAL3ST1 (galactose-3-O-sulfotransferase 1)
- RETREG2 (reticulophagy regulator family member 2)
- XKR9 (XK related 9)
- CCDC106 (coiled-coil domain containing 106)
- NFIC (nuclear factor I C)
- SPIRE1 (spire type actin nucleation factor 1)
- FASTKD4 (FASTK mitochondrial RNA regulator 4)
- RAN (RAN, member RAS oncogene family)
- SLC29A1 (solute carrier family 29 member 1 (Augustine blood group))
- TLCD3A (TLC domain containing 3A)
- ENOX1 (ecto-NOX disulfide-thiol exchanger 1)
- HIF1A (hypoxia inducible factor 1 subunit alpha)
- TCP1 (t-complex 1)
- RPS13 (ribosomal protein S13)
- ZDHHC3 (zDHHC palmitoyltransferase 3)
- ZNHIT2 (zinc finger HIT-type containing 2)
- DNAAF5 (dynein axonemal assembly factor 5)
- P2RX5 (purinergic receptor P2X 5)
- RHOA (ras homolog family member A)
- ZNF524 (zinc finger protein 524)
- PRSS27 (serine protease 27)
- RPL10 (ribosomal protein L10)
- PPP1R18 (protein phosphatase 1 regulatory subunit 18)
- POU3F1 (POU class 3 homeobox 1)
- UBE2G2 (ubiquitin conjugating enzyme E2 G2)
- GLI3 (GLI family zinc finger 3)
- B4GALT5 (beta-1,4-galactosyltransferase 5)
- DDX21 (DExD-box helicase 21)
- ERV3-1 (endogenous retrovirus group 3 member 1, envelope)
- RPL29 (ribosomal protein L29)
- GARS1 (glycyl-tRNA synthetase 1)
- P4HB (prolyl 4-hydroxylase subunit beta)
- SLC16A14 (solute carrier family 16 member 14)
- SEPTIN5 (septin 5)
- LRRC9 (leucine rich repeat containing 9)
- MTURN (maturin, neural progenitor differentiation regulator homolog)
- SAMD8 (sterile alpha motif domain containing 8)
- SNRPF (small nuclear ribonucleoprotein polypeptide F)
- SPEN (spen family transcriptional repressor)
- HNRNPK (heterogeneous nuclear ribonucleoprotein K)
- FBXO3 (F-box protein 3)
- EDC3 (enhancer of mRNA decapping 3)
- TXN (thioredoxin)
